# LJP006 MCF7 24H-QL-XII-47-3.33

Organism: Homo sapiens
Source: Enrichr library LINCS L1000 Chem Pert
Set type: genes differentially expressed after treatment with a drug or compound
Resource: https://clue.io/

Up-regulated or higher (163):
CLK4 DDB2 GDF15 FOSL1 SDC4 SFTPC FCGR1BP AKR1C2 KDM5B AKAP8L RND3 KRT15 ERBB2 SULF1 RLF PSPC1 N4BP2L2 NFKBIA C1QB SERPINB1 ME1 KLF10 ADA2 NR1D2 MAFB
TXNRD1 KDM3A JUN LST1 ICAM1 STX1A TNFRSF12A ZNF292 CYP1A1 SCNN1A SOX9 ID4 MMP7 GADD45A C1QA TRIM16 RRAS2 CDH3 PLPP3 TFE3 TSKU UBXN7 SQSTM1 KRT7 NQO1
BCL3 PLPP2 ALDH3A1 RIOK3 MAST4 SMAD3 ZMYM2 SLC7A7 SFTPA2 EGFR FOXO3 TBX3 GADD45B FOSL2 DRAM1 SLC30A1 H2BC5 NOVA1 AKR1C1 EFNA1 ZBTB20 TIPARP PEG3 TXNIP TTC17
LMO3 S100A8 LXN GCLM H2AC6 CDKN1A SWAP70 BHLHE40 CACNA2D2 BCL6 QKI RUFY3 EGR1 KLF5 ELF3 FOSB NAMPT ABHD4 AKR1B10 PALLD CD300A CEACAM6 INAVA HOPX WASHC4
AMOTL2 SRRM2 HES1 NR0B1 CSNK1A1 PPP1R15A TCF12 DUSP4 BRD2 SYT17 IER5 PAN2 DUSP1 HMOX1 ARHGAP29 KYNU EPHX1 TUT7 UBAP1 PER2 AIF1 ATF3 SFTPB ASCC3 ZMAT3
MT1X MAFF KLF4 ABCC3 FOS ADM TLR2 TRIM29 CD55 MTSS1 GPX2 CX3CR1 YPEL5 NCAM1 YTHDC1 AKAP13 ZNF451 KCNJ16 AREG LRP4 RAP1GAP MIR22HG GSE1 MCL1 FLRT3
TSC22D3 CES1 BEX1 H2BC21 SFTPD SAT1 RPS27L NEBL RELB RIT1 SCGB2A2 ZNF586 ALDH3A2

Down-regulated or lower (116):
- RPN2 (ribophorin II)
- RANBP1 (RAN binding protein 1)
- TSPAN13 (tetraspanin 13)
- SCD (stearoyl-CoA desaturase)
- B3GNT1
- STMN1 (stathmin 1)
- MYBL2 (MYB proto-oncogene like 2)
- YWHAB (tyrosine 3-monooxygenase/tryptophan 5-monooxygenase activation protein beta)
- HSPD1 (heat shock protein family D (Hsp60) member 1)
- EBP (EBP cholestenol delta-isomerase)
- ACOT7 (acyl-CoA thioesterase 7)
- LAPTM4B (lysosomal protein transmembrane 4 beta)
- CHEK2 (checkpoint kinase 2)
- ENO1 (enolase 1)
- PAICS (phosphoribosylaminoimidazole carboxylase and phosphoribosylaminoimidazolesuccinocarboxamide synthase)
- TFRC (transferrin receptor)
- ICMT (isoprenylcysteine carboxyl methyltransferase)
- MCAM (melanoma cell adhesion molecule)
- FANCI (FA complementation group I)
- HSPA8 (heat shock protein family A (Hsp70) member 8)
- PGAM1 (phosphoglycerate mutase 1)
- GALNT3 (polypeptide N-acetylgalactosaminyltransferase 3)
- SST (somatostatin)
- NR2F2 (nuclear receptor subfamily 2 group F member 2)
- TMEM164 (transmembrane protein 164)
- BRCA1 (BRCA1 DNA repair associated)
- RRM2 (ribonucleotide reductase regulatory subunit M2)
- PBK (PDZ binding kinase)
- VRK1 (VRK serine/threonine kinase 1)
- PCLAF (PCNA clamp associated factor)
- CPM (carboxypeptidase M)
- TSPAN3 (tetraspanin 3)
- C14orf132 (chromosome 14 open reading frame 132)
- MAD2L1 (mitotic arrest deficient 2 like 1)
- TUBG1 (tubulin gamma 1)
- MCM2 (minichromosome maintenance complex component 2)
- OAT (ornithine aminotransferase)
- GLUD1 (glutamate dehydrogenase 1)
- MAN1A1 (mannosidase alpha class 1A member 1)
- CEACAM1 (CEA cell adhesion molecule 1)
- FASN (fatty acid synthase)
- ASNS (asparagine synthetase (glutamine-hydrolyzing))
- SEC22B (SEC22 homolog B, vesicle trafficking protein)
- FABP1 (fatty acid binding protein 1)
- HSP90AA1 (heat shock protein 90 alpha family class A member 1)
- ACLY (ATP citrate lyase)
- CDK2 (cyclin dependent kinase 2)
- FEN1 (flap structure-specific endonuclease 1)
- NR2F1 (nuclear receptor subfamily 2 group F member 1)
- RAB31 (RAB31, member RAS oncogene family)
- GINS2 (GINS complex subunit 2)
- TIMELESS (timeless circadian regulator)
- ZWINT (ZW10 interacting kinetochore protein)
- HOMER2 (homer scaffold protein 2)
- RAD51AP1 (RAD51 associated protein 1)
- FHL1 (four and a half LIM domains 1)
- NAT1 (N-acetyltransferase 1)
- FABP5 (fatty acid binding protein 5)
- GNB5 (G protein subunit beta 5)
- RDH11 (retinol dehydrogenase 11)
- CDC6 (cell division cycle 6)
- DHCR7 (7-dehydrocholesterol reductase)
- GALNT12 (polypeptide N-acetylgalactosaminyltransferase 12)
- DPYSL2 (dihydropyrimidinase like 2)
- HPRT1 (hypoxanthine phosphoribosyltransferase 1)
- TUBB (tubulin beta class I)
- PYCR1 (pyrroline-5-carboxylate reductase 1)
- CCNA2 (cyclin A2)
- ATP1B3 (ATPase Na+/K+ transporting subunit beta 3)
- TMEM97 (transmembrane protein 97)
- PRKAR2B (protein kinase cAMP-dependent type II regulatory subunit beta)
- TK1 (thymidine kinase 1)
- PPP1R3C (protein phosphatase 1 regulatory subunit 3C)
- SDC2 (syndecan 2)
- MYCBP (MYC binding protein)
- CDC25A (cell division cycle 25A)
- CXCL12 (C-X-C motif chemokine ligand 12)
- PKM (pyruvate kinase M1/2)
- HSP90AB1 (heat shock protein 90 alpha family class B member 1)
- SEPTIN11 (septin 11)
- TYMS (thymidylate synthetase)
- ANPEP (alanyl aminopeptidase, membrane)
- RELN (reelin)
- LIPA (lipase A, lysosomal acid type)
- TRIP13 (thyroid hormone receptor interactor 13)
- EVL (Enah/Vasp-like)
- CHN1 (chimerin 1)
- FKBP1A (FKBP prolyl isomerase 1A)
- GINS1 (GINS complex subunit 1)
- TBC1D16 (TBC1 domain family member 16)
- DYNLT3 (dynein light chain Tctex-type 3)
- SKP2 (S-phase kinase associated protein 2)
- GJA1 (gap junction protein alpha 1)
- TNC (tenascin C)
- TCF4 (transcription factor 4)
- DNAJA1 (DnaJ heat shock protein family (Hsp40) member A1)
- HAT1 (histone acetyltransferase 1)
- PRSS23 (serine protease 23)
- BDH1 (3-hydroxybutyrate dehydrogenase 1)
- SLC39A6 (solute carrier family 39 member 6)
- TGFBR2 (transforming growth factor beta receptor 2)
- GLUD2 (glutamate dehydrogenase 2)
- LEF1 (lymphoid enhancer binding factor 1)
- DSCC1 (DNA replication and sister chromatid cohesion 1)
- PGK1 (phosphoglycerate kinase 1)
- TUBA1A (tubulin alpha 1a)
- MSH2 (mutS homolog 2)
- MELK (maternal embryonic leucine zipper kinase)
- DTL (denticleless E3 ubiquitin protein ligase adapter)
- SERPINE2 (serpin family E member 2)
- AGR2 (anterior gradient 2, protein disulphide isomerase family member)
- ADH1B (alcohol dehydrogenase 1B (class I), beta polypeptide)
- CYB5R3 (cytochrome b5 reductase 3)
- INSIG1 (insulin induced gene 1)
- RCN2 (reticulocalbin 2)
- SEMA3C (semaphorin 3C)
